Busulfan-500 uM in DMSO-Rat-Primary rat hepatocytes-1d
Rattus norvegicus, Enrichr library DrugMatrix

Set type: genes differentially expressed in rat or human cells and tissues after a compound
Resource: https://ntp.niehs.nih.gov/drugmatrix/

Up-regulated or higher (336):
Rbm3 Rarres2 Creg1 Fam162a Gpnmb Dohh Ppif Rps11 Cyp3a18 Btf3 Atp2b1 Nr0b2 Cdc42 Srxn1 Srrm2 Comtd1 Cyp1a2 Mrpl10 Vtn Sdhb Tprg1l Gstt3 Cuta Rnf7 Nedd8
Zfp36l1 Cox14 Psma4 Psme2 Afg3l2 S100a16 Itpa Plpp2 Atp6v1c1 Osbpl9 Acaa2 Fam216a Micos10 Tcp1 Adprs Ints14 Plbd2 Emc3 Slc40a1 Gadd45a Pum3 Mfn2 L3mbtl2 Cyp2c6 Reep6
Lamtor4 Ssr2 Snw1 Timm8a1 Guk1 Tpd52l2 Hrg Cyp2e1 Mtarc2 Lgals3 Pnrc1 Rnf114 Stmp1 Ttc1 Psmb7 Fez2 Phlda3 Dnpep Nme2 Eif2s1 Msl2 Tmem176a Man2a1 Eif5 Ubr7
Rab17 Psmb10 Fkbp11 Cd302 Emc10 Gars1 Grpel1 Mrps24 Mtmr11 Zwint Yrdc Swi5 Hbs1l Wbp2 Ndufaf8 Fbl Lurap1l Hikeshi Fam32a Ddi2 Ldha Psma2 Lamtor2 Wsb2 Desi2
Bri3 Hmg20b Ccdc47 Fabp1 Mxd4 Ostf1 Rps3a Ube2e2 Ndufb8 Timm13 Acy1 Tmem223 Atg101 Ywhah Taldo1 Rab5if Pole4 Unc50 Rab11a Myo9b Psmb3 Tmem50a Shfl Mrps7 Eif4e2
Gspt1 Cib1 Fetub Carhsp1 Nit1 Gda Immt Hspa8 Psmd3 Acaa1b Bcap31 Ubl4a Psmd4 Pgam1 Rps17 Tmed9 Trappc5 Pcbp1 Cyb5a Vps9d1 Rnf10 Tmed10 Sod2 Serpina10 Psmc1
Rmi1 Akr1a1 Rbis Park7 Ube2b Sult1e1 Nsun2 Cxxc5 Cstb Cnppd1 Mtdh Dnase2b Akr7a3 Cxcl11 Ran Wfdc2 Fcf1 Ntmt1 Ugdh Vdac3 Map2k5 Psmc2 Ccng1 Scp2 Trex1
Cyp3a23-3a1 Sertad2 Dnajc15 Utp3 Ethe1 Map3k12 Srsf11 Hmox1 Hmgn3 Jagn1 Slc16a3 Samm50 Rnls Ddx50 Mrps12 Ddx39a Ddx6 Psmd13 Slc22a1 Mrpl16 Eef1b2 Tmem256 Dalrd3 Uqcc2 Rpl23
Pdpk1 Lhpp Cdc50a Mrpl17 Xylb Dph3 Cavin3 Rbm10 Prodh2 Hspe1 Ndufb11 HSD3B Rps6 Mrpl53 Ccnt2 Psmd5 H1f0 Rpl12 Cxcl9 Eif3g Rps15 Ube2z Prph Pacc1 Ndufa3
Cox7b Nsa2 Atp6v0b Ldhal1 RGD1565157 Cbx5 Timcc Psma5 Acyp1 Ppa1 Stap2 Hddc2 Ddx24 Acads Mrpl28 Csde1 Nsmce1 Gstp1 Serpina3c Eif4ebp1 Dmac1 Ipo7 Ptgr1 Psme1 Arl2bp
Usp5 Skic8 Churc1 RGD1563521 Tfam Irf7 Mterf4 Lman1 Bola1 Vps36 Cyp51 Cideb Sar1b Gsta2 Ccdc86 Psmb9 Parp16 Comt Hspb8 Oas1k Rps10 Ang Apcs Lypla2 Stbd1
Cox17 Lamtor1 Wbp1l Actl6a Purb Nop58 Ccdc17 Nme1 Mrpl45 Ndufa5 Cisd1 Dynll2 Rpl32 Phb2 Dnttip2 Osgin1 Cr1l C9 Pon1 Sc5d Sms Klf6 Usp18 RGD1564906 Sec11a
Dot1l Nipsnap3a Txn1 Commd8 Rab24 Cnih4 Mrpl43 Mrpl21 Jtb Apoc1 Apoa2 Nubp1 Arl6ip5 Egln1 Azgp1 Cops9 Clu Rpl39 Pmvk Epcam F10 Ctsl Tubb4b LOC302085 Mif
Gadd45gip1 Skap2 Tbca Gsta3 Rps19 Dus1l Mgmt Vegfa Ndufb5 Dhrs1 Timm10

Down-regulated or lower (264):
A2m, Acta1, Acta2, Adm, Adora3, Adtrp, Ak3, Akr1c14, Akr1d1, Alb, Anapc5, Ankrd13c, Anxa5, Ap3m1, Apoa1, Apoe, Araf, Arf4, Armc10, Atp5f1a, Atp5f1d, Atp5mc2, Atp5pb, Atp6ap2, Baat,
Bex3, Bmp1, Brox, Bsg, Bzw1, C10h5orf15, C3, C4bpa, C4bpb, Ca3, Calm2, Canx, Cav1, Ccl2, Ccn2, Cd1d1, Cd276, Cdh1, Cdh17, Cfi, Cfl1, Chmp5, Ciao2b, Cldn3, Clta,
Cltc, Cmpk1, Cnn1, Cnn2, Cnn3, Coa5, Col18a1, Col4a1, Col4a5, Copg1, Cox5a, Cox6a2, Cp, Crot, Cryab, Csrp1, Cth, Ctsc, Ctsd, Cxcl1, Cxcl16, Cyp2c22, Ddx42, Dio3, Dis3l,
Dlat, Dsp, Dstn, Dusp2, Ebpl, Echdc2, Echs1, Eef1g, Enc1, Enpp3, Ephx1, Esam, Fads1, Fermt2, Fgb, Fhl2, Flna, Fth1, G3bp2, Gc, Gdi2, Glod5, Glul, Gnai1, Gnai3,
Gpm6a, Gpx2, Grhpr, Gstm1, Gypc, Hadhb, Herpud1, Hif1a, Hmga2, Hnrnpa1, Hnrnpk, Hp, Hprt1, Hsd17b12, Hsd17b6, Hspa5, Ibsp, Ifrd1, Inhbe, Itgb1, Itih3, Jun, Kcna2, Khk, Kpna3,
Lcn2, LOC100910973, LOC120101643, Lsr, Mag, Mal2, Manf, Maob, Marcksl1, Mbd3, Mdh2, Mfge8, Mfn1, Mgat3, Mgst1, Mpc1, Mrfap1, Mtpn, Myadm, Myh9, Nap1l4, Ndrg1, Nedd4, Cbfb, Nherf1,
Nlgn2, Nnt, Nptxr, Nsdhl, Nudt21, Orm1, P4hb, Pabir1, Pawr, Pdia4, Pdlim1, Pdlim5, Pecr, Perp, Pgap6, Pgk1, Pgrmc1, Plaat3, Plat, Plekhb2, Pls3, Poglut1, Pon2, Popdc2, Ppfibp1,
Ppp2r1b, Prdx1, Prdx2, Prps1, Psma1, Psma6, Psmb2, Psmb4, Psmc5, Rab11b, Rack1, Rbp1, Rbpms2, Retsat, Rexo2, Rpl10, Rpl29, Rpl6, Rps20, Rps5, Rps7-ps20, Rps8, Rpsa, Rras2, Rrp7a,
Scarb1, Sdcbp, Sdhd, Sec11c, Sec22b, Selenbp1, Selenop, Septin2, Serpina3m, Serpina3n, Serpinb9, Sert1, Sft2d2, Sh3bgr, Slc25a3, Slc38a2, Slc38a4, Slc39a4, Slc3a2, Smad5, Smim7, Sncg, Sorbs1, Sorbs2, Sparc,
Spcs3, Spp2, Sqor, Srm, Stat3, Stmn1, Stx4, Suclg1, Tacr1, Tagln, Tagln2, Tars1, Tceal9, Tes, Tfg, Tgif1, Tgm2, Tgoln2, Tm4sf4, Tmbim6, Tmed2, Tmem128, Tmod3, Tnip1, Tpm4,
Trak2, Tsc22d1, Tspan3, Ttyh3, Tuba1b, Tubb5, UGT1A6, Ugt2b15, Uqcrc2, Uqcrh, Uso1, Vps51, Wdr1, Ywhag
